Set: Diltiazem
Species: Homo sapiens
Database: Enrichr library LINCS L1000 Chem Pert Consensus Sigs
Set type: genes differentially expressed after treatment with a drug or compound
Resource: https://maayanlab.cloud/sigcom-lincs/#/Download

Up-regulated or higher (244):
ABHD14A, ABLIM1, ACSL3, ACTB, ACTN1, ADD3, ADRB2, AGR2, AGT, AK1, AKAP12, ALDH1A1, ALDH1A3, ALDOC, ANKRD28, ANKRD49, ANXA1, ARHGEF3, ASF1B, ASNS, ATP8A1, AURKB, AUTS2, BANF1, C1QA,
C1QB, C1R, CACNA1D, CCDC85B, CCNA2, CCNB2, CCND2, CD52, CD69, CDC20, CDC42, CDC42EP4, CDC45, CDCA4, CDH2, CDK1, CDK19, CDKN3, CEBPG, CEBPZ, CENPF, CEP55, CHAC1, CHCHD7, CHD7,
CIAO3, CKS2, CLDN4, CLTA, CNN3, COL15A1, COL1A1, COQ2, CORO1A, CORO1B, CP, CPA3, CPE, CRLF1, CSF1R, CYBB, CYFIP1, CYP1B1, DAB2, DACH1, DDAH1, DHRS11, DHRS2, DHRS3, DLST,
DNAJC9, DRC9, DSE, EAPP, EBP, EFNB2, EIF5, EIF5A, ELP5, EMP1, EPHX1, ERG28, ETHE1, FGG, FHL1, FKBP1B, FOLR1, FST, GALNT1, GLUL, GMDS, GNA11, GNAI1, GNE, GNG11,
GOLGA8A, GOLM1, GPX1, GRIA2, GZMB, HHEX, HIVEP2, HLA-DMA, HLA-DMB, HLA-DPA1, HLA-DPB1, HLA-DQB1, HLA-DRA, HMGB1, HMGCS2, IARS2, ID3, ID4, IGFBP2, IGFBP5, INSIG1, IQGAP2, KCTD14, KDELR3, KHDRBS3,
KIF20A, KRT19, KRT7, LBH, LGALS3, LGR5, LMO2, LMO4, LTF, LUM, MAP3K5, MCM7, MELK, METRN, MGP, MMD, MMP12, MNDA, MRPL40, MRPS16, MSMO1, MYO5C, NCAM1, NCOA1, NDRG2,
NEK2, NFIB, NHERF1, NPC2, NPY, NR2F1, NT5DC2, NTS, NUSAP1, OLFM4, OSR2, PALMD, PCK1, PCNA, PDE4B, PDE8B, PEG10, PEG3, PER3, PLA2G2A, PLOD2, POU2AF1, PPP1CA, PPP1R13B, PPP2R5E,
PRIM1, PRKD3, PRMT1, PTTG1, PUM2, PYCR1, RAD9A, RARRES1, RASA4, RHOA, RHOBTB3, RNF167, RPS6KA1, RTN3, SAP30, SCD, SERPINE2, SERPING1, SI, SLC22A3, SLC27A2, SLC27A3, SLC39A4, SLC44A4, SMAD1,
SMCO4, SNAP25, SOBP, SORBS2, SORL1, SOX9, SPEN, SPTSSA, SQLE, ST3GAL5, ST6GALNAC5, SULF1, SUV39H1, SYNE2, TACC3, TAF15, TAGLN, TARBP1, TARP, TBX3, TCAF1, TCIM, TECR, TF, TFPI2,
TGFBI, TGIF1, TIAM1, TM7SF2, TMEM123, TMEM135, TMEM243, TNFRSF11B, TPD52L1, TPM4, TRIB2, TRMT5, TSPAN12, TSPAN6, TYMS, VGLL4, XYLT1, ZDHHC6, ZWINT

Down-regulated or lower (244):
ABCG2, ACOT13, ADAT1, ADH5, ADO, AKR1B10, AKR7A2, AMPD3, ANO1, ANOS1, ANXA3, ANXA4, APOD, AQP3, AQP9, ARG1, ARMCX1, ARMCX2, ATIC, BAG3, BCHE, BID, BIRC3, BMP7, CA12,
CA2, CALML3, CALML5, CCL20, CCT2, CD1E, CD36, CDH1, CEBPB, CES1, CHD1L, CHRNA3, CNIH4, CNPY3, COL4A5, COQ10B, CR2, CST1, CTSK, CTSL, CXCL14, CXCL2, CXCL8, CYB5R1, CYFIP2,
DAPK1, DCK, DCLK1, DDX21, DDX3Y, DEFB4A, DEGS1, DENND5A, DKK2, DNAJA3, DSC1, DSG1, DYNC1I2, EDN3, EEF1A2, EIF1AY, EIF4G1, ELOVL4, ENPP1, EPHA3, FABP4, FABP5, FBP1, FBXL12, FBXO28,
FEM1C, FGR, FKBP14, FKBP4, FLNC, FNBP1, GAD1, GADD45A, GAL, GPC1, GPR143, GRB14, GREM1, GSPT2, GSTM3, HAL, HEATR1, HOMER2, HPS5, HSPA13, HSPB8, IDE, IER5, IFI27, IGF2BP3,
IGLL1, IPO13, IQGAP1, ITGB5, ITIH5, ITPRID2, JPT2, KAT2B, KCTD9, KDM5D, KLK7, KRT1, KRT2, KRT6A, KRT6B, KYNU, LAMB3, LAMC2, LAMP5, LCE2B, LCN2, LRP4, LRP8, LYPD3, LYPLA1,
MAGED2, MCL1, MDM2, MGLL, MIA, MME, MRPS2, MT1M, MTCL1, MTR, MX2, NAMPT, NAV3, NCDN, NFE2L1, NINL, NIT2, NLGN4X, NOLC1, NOTCH2NLA, NOTCH3, NSG1, NUP58, NVL, ORC1,
OXTR, PAPSS2, PFDN2, PFKP, PHLDA2, PI3, PLEKHA5, PLIN2, POLR3G, PPBP, PRNP, PTPRC, PTX3, PWP1, QPRT, RAB21, RASSF2, RELB, RGS5, RHBDF2, RHOH, RIPK2, RIT1, RNH1, RPS4Y1,
RRAD, S100A12, S100A7, S100A8, S100A9, SALL2, SAT1, SCD5, SCGB1A1, SCUBE2, SERPINB2, SERPINB3, SERPINB4, SFTPA2, SFTPB, SH3BGR, SIKE1, SLC12A7, SLC16A1, SLC1A1, SLC2A1, SLCO4A1, SMAD3, SOD2, SPON2,
SPRR1A, SPRR1B, SPRR2B, SQSTM1, SRPK1, SSBP2, STAT6, STC1, SUCO, SYNM, SYT1, TACSTD2, TALDO1, TAX1BP1, TCN1, TDG, TDP2, TFAP2C, THBD, TJP2, TMED5, TMEM131L, TMEM63A, TNFAIP6, TNFRSF10B,
TREM1, TSC22D1, TSPAN3, TTC39A, TUBB2B, TXN, TXNRD1, UBR4, VAT1, VDAC1, VNN1, VPS35, WIF1, XPO7, ZFP36, ZIC1, ZMAT3, ZNF589, ZNF652
